Set: CPC017 MCF7 24H-dy131-10.0
Species: Homo sapiens
Database: Enrichr library LINCS L1000 Chem Pert
Set type: genes differentially expressed after treatment with a drug or compound
Resource: https://clue.io/

Up-regulated or higher (44):
ACAA2 ADH5 ANKRA2 APOE ARHGEF10 ASAP2 ASMTL ATP2B3 BHLHE40 CAPG CASC3 CCL17 CCND2 CDC40 COPS8 COPZ1 CYLD DR1 EDEM3 EI24 ENDOU FOXC2 H2BC4 HTR5A ITCH
ITGA5 KCNMA1 LDHA LOX MBNL1 ODR4 PNP PRAF2 PRPF18 PTK2B RAD50 SH3BP5 TAF1A TAF4 TBC1D1 TGM2 UBQLN2 ZNF329 ZWINT

Down-regulated or lower (64):
PSME2, SACK1E, RETREG2, PIP4K2B, LAGE3, ARL1, CNTLN, PIK3C2B, DHX9, CES3, STAT5B, FOLH1, CD47, AASDHPPT, ALDH3B1, ALOX12B, ALOX12, AMD1, GNAS, ALDH6A1, DAXX, GFI1B, CHD3, ANKRD2, ASB1,
EED, ARMC8, MYL9, ANXA3, LSR, ALG8, ADGRB3, ADAM5, ANKRD12, IL1B, DCAKD, ARSB, FXYD3, UFM1, COL4A6, FLT1, GABRG2, DEGS1, WIPI1, DUSP3, H2BC5, HCG4, EFCAB14, GNB3, KIFBP,
CDC16, PGGHG, TRAM2, COL5A1, JMJD6, ARHGDIB, ARMH3, ADRB2, BABAM2, APPBP2, ACTB, CDH18, ZC2HC1C, FERMT2
